# SA-94315

Organism: Homo sapiens
Source: Enrichr library LINCS L1000 Chem Pert Consensus Sigs
Set type: genes differentially expressed after treatment with a drug or compound
Resource: https://maayanlab.cloud/sigcom-lincs/#/Download

Up-regulated or higher (246):
ACTC1, ADA2, ADGRF5, AEBP1, AHNAK2, AMMECR1, ANGPT2, ANGPTL2, ANO1, ANXA1, AQP1, AQP3, ARHGDIB, ARHGEF6, ARL4A, ARMCX6, ASRGL1, ATP5MG, BPHL, BTG2, CALML3, CANT1, CD200, CD34, CD48,
CD74, CD93, CDC20, CDC25B, CDH16, CDK4, CDKN2C, CHFR, CHL1, CNOT4, CNPY3, COL18A1, CPA3, CREB3L2, CRIP2, CRYAB, CTSH, CTSV, CX3CL1, CXCL14, CYTL1, DCX, DEFB1, DEPTOR, DIAPH2,
DIDO1, DNASE1L3, DPP4, DSG1, EEF1D, EFNB2, EGR3, EIF3H, ELN, ELP1, ENC1, ENPP2, EPHX1, EREG, ERG, F13A1, FASTKD5, FCER1A, FCGBP, FGFBP1, FLG, FLRT2, FOS, FOXG1, FRY,
FRZB, FSCN1, FXYD2, FXYD6, GALNT6, GATM, GMFG, GNAS, GPR183, GPRC5B, GRB14, GTF3C4, GUCY1A1, HEY1, HLA-DQA1, HLA-DRB1, HMGB2, HNRNPD, HPGD, HS3ST1, HSPG2, ID1, ID3, IDH3B, IMPA2,
INAVA, INHBB, IVL, IVNS1ABP, JAG1, JAM3, KCNJ15, KIF13B, KLK10, KLK11, KLK12, KLK5, KLK7, KLK8, KRT1, KRT10, KRT14, KRT17, KRT2, KRT5, KRT6A, KRT6B, LAMP5, LCN2, LGALS2,
LY6D, MAFB, MAL, MAOB, MARCKSL1, MATN2, MCAM, MCM5, MRPS2, MUC16, MUC5AC, MYH11, NCALD, NCAM1, NCOR2, NDUFV2, NFATC1, NID1, NINJ1, NMU, NOTCH3, OLFML2A, OXA1L, PABPC4, PARP2,
PATZ1, PDGFC, PDLIM3, PDZK1IP1, PDZRN3, PEG3, PGBD5, PI3, PLAT, PLK2, PLLP, PLN, PLXDC1, PODXL, POLR1D, PRELP, PROM1, PRR7, PSMD10, PTN, PTPRZ1, PUF60, RAB38, RBM14, RBMX,
REN, REPIN1, RESF1, RGCC, RGS10, RGS5, RNASE1, RPA3, RRP1B, S100A2, S100A8, SAMM50, SCEL, SCGB2A1, SCGB2A2, SEC16A, SELENOP, SERPINB1, SF3A2, SFRP1, SINHCAF, SLC26A2, SLC29A1, SLC47A1, SMAD1,
SMC1A, SMTN, SOSTDC1, SPARCL1, SPINK5, SPON1, SPRR1A, SPRR1B, SPRR3, SPRY1, SPRY4, SPTLC2, SUMO3, TACC3, TACSTD2, TAGLN, TCF4, TCN1, TGFBR2, THAP11, THBD, THBS4, THSD7A, THY1, TMEM204,
TNFRSF21, TNFSF10, TNS3, TOR1A, TPPP3, TPSAB1, TPSB2, TRIM29, TSPAN12, TTN, TUBB2A, TUBB3, TUBB4B, TXN, USP3, ZBTB18, ZC3HAV1, ZDHHC6, ZFP36L2, ZNF395, ZNF586

Down-regulated or lower (246):
AAGAB, ABAT, ABCA2, ABCC4, ACAA1, ACADVL, ACP2, ADAM12, ADAM9, ADCY1, ADM, AHCYL2, AHI1, AIM2, AKAP12, ANKRD28, AQP9, ARG2, ARHGAP12, ATG101, ATMIN, ATP8B1, BASP1, BDNF, BEX1,
BLVRB, BSG, C1R, C1RL, C1S, C5AR1, CACNA2D2, CAMK2N1, CASP7, CCL5, CCL8, CCPG1, CD55, CDC34, CDH17, CDKN1A, CEMIP, CFB, CGA, CHAC1, CHI3L1, CPS1, CRISPLD2, CTH, CTSB,
CXCL10, CXCL11, CXCL13, CXCL9, CYB561, CYB5R2, CYBB, CYP1B1, DCUN1D1, DCXR, DDIT3, DDIT4, DHRS2, DHRS3, DMXL2, DNAJA3, DNAJC12, DNAJC6, DRAM1, DSE, ECM1, EGFL6, EIF5A, EPCAM, ETNPPL,
F5, FADS2, FAP, FBXO2, FBXW12, FGA, FGG, FGL1, FNBP1L, FOXF2, FTH1, G0S2, G3BP1, G6PD, GABARAPL1, GBP2, GCLM, GDF15, GLRX, GSTM3, GZMA, HACD1, HERPUD1, HGS, HMGA1,
HMOX1, HOPX, HSD11B1, HSD17B6, HSPA13, HSPA1A, HTATIP2, ICAM1, IFI27, IFI30, IFRD2, IKZF1, IL13RA2, IL32, INHBA, INSIG1, IRS2, ISG20, ITGB1, JCHAIN, KAT2B, KRT18, KRT7, KYAT3, LARP4,
LARP6, LBP, LGALS1, LIMA1, LPIN1, LUM, MAGEA3, MAGEA6, MAGEB2, MAP1LC3B, MAX, MBOAT7, MICB, MME, MMP12, MS4A1, MT2A, MTMR11, MXI1, MXRA7, MYBL1, MYBPC1, NADK, NEFH, NNMT,
NOTCH2NLA, NPL, NPRL2, NR1H3, NTS, NUPR1, OPTN, ORM1, PBX1, PCK2, PCP4, PCSK1, PDIA3, PGD, PIGB, PIM2, PLA2G15, PLA2G2A, PLD3, PLIN2, PLOD1, PLOD2, PNMA2, POLD4, PON2,
POU2AF1, PPM1A, PRKACB, PSG5, PSMD2, RAB13, RAB29, RAB3B, RARRES1, RET, RGS1, RGS4, RHOB, RRAS, RRAS2, S100P, SAT1, SCD, SCG2, SCG5, SCPEP1, SDC4, SDS, SEL1L, SEL1L3,
SERPINA3, SERPINE1, SEZ6L2, SGK1, SGPP1, SLC15A2, SLC16A1, SLC1A1, SLC25A20, SLC2A5, SLC7A11, SLC7A5, SNAP23, SOD2, SPOCK1, SPTSSA, SQSTM1, SRGN, SS18L1, STC2, STOM, SULF1, SULT1A1, SYNC, SYNGR3,
TBC1D15, TBX3, TCIM, TDO2, THBS2, TLR4, TMEM100, TMEM158, TMT1A, TNFSF4, TPM2, TRAPPC3, UBE3C, WASHC4, WDR45, WIF1, WIPI1, XK, ZFAND6, ZNF160, ZNF226
